Organism: Homo sapiens
Source: Harmonizome dataset CM4AI KOLF21J CRISPRi Gene Perturbation Atlas
Set type: gene perturbation
Association: gene-gene perturbation associations by differential expression of gene A following perturbation of gene B
Measurement: gene expression by RNA-seq

Increased expression (176):
OIT3, BRINP2, HTR6, TNFSF13, TRIM60, PRR4, SERPINB11, B3GNT8, CLEC4D, FGL2, PEAK1, SLC4A9, LRRIQ4, GAL3ST2, GJA5, PCDHB14, ATP5MGL, B3GALT2, IGFL2, TNNI1, CES3, SLC35G5, PLIN1, PDE6H, TMPRSS11F,
LAPTM5, HYAL4, CX3CR1, PRSS36, F2, GLRA3, ARRDC5, OR2AG1, DUSP29, ADGB, CARTPT, SLC30A4, SLC15A5, PAX3, C8orf48, GSX2, RIMBP2, HEPHL1, SMPDL3A, CEACAM6, TMEM276-ZFTRAF1, RHCE, ALDOB, ZNF79, ALPG,
JAML, CABCOCO1, GARIN4, CFAP276, OR52P1, H2BC12L, ZNF593OS, PRRT1B, ACKR5, TMEM40, FOXC1, FOXC2, MICAL3, MTNR1B, C3orf80, CATSPER3, IL5, KLRF1, PRR18, TACR2, VCX3A, PTH, PNPLA1, GPR84, PCDHGC5,
KHDC1L, TSPAN1, FAM90A11, OR52N4, SVOP, HOPX, IL40, CGB7, ADAM2, SYNE3, TNR, EHF, CDT1, EDN3, ERICH4, OLR1, KCNK7, CLEC7A, CEACAM16, TOPAZ1, TF, C7orf33, HTR1B, CCDC177, GOLGA8M,
TEX29, IL21, IL26, CYFIP2, SERPINB8, GPR150, SLN, DEFB135, LGALS12, LHX2, NT5C1B, KCNA7, PRH2, NTN5, TBC1D28, SULT2A1, SPINT4, PPEF2, MPP4, FUT6, HHIPL2, ITIH6, GPBAR1, HES2, PF4V1,
METTL21C, SPDEF, CSNK2A3, PLGLB2, FAM25A, SLITRK6, MYO1A, VSX1, B3GNT6, ACOT12, ZNF892, HHIP, PSD4, CCL2, RNF135, VTA1, PCDH9, GPR146, SPATA31H1, OAS3, LST1, CORO1C, KDM4A, MAP3K11, DORIP1,
CCNT1, STX19, DCAF16, FAM32A, RUNX1, TMEM86A, ZNF300, WDFY3, KANK1, OSGIN1, DNM3, MICU3, SH3BGR, APOBEC3C, SSRP1, DNASE2, TAF11, CD74, SLC30A3, POP7, HMGCR, NOTCH2NLC, NDUFB6, PIM1, HINFP,
BICC1

Decreased expression (117):
RASL11A ACADL BDKRB2 ABI3 CD52 MAT1A SGPP2 TINCR LRRC55 BAAT MEIKIN DPPA3 C17orf113 CPNE8-AS1 TP53INP2 PRSS22 PARD3B SLC51B OR2B6 SOX12 SERPINA10 DEFB131B RHCG FRK ZNF256
LIX1 ZBTB16 MAP1LC3C ACTL8 DDX43 OVGP1 PIGZ GJA9 HRH4 SP100 ACKR3 XK ITGA11 HOGA1 TMEM150B NR5A1 DCAF12L2 ZNF703 TTBK1 KCNK4 CLEC4C CCL27 PCDHGA4 EEF2 TOMM40L
DDHD2 OR2A12 KCNIP2 ZNF776 CYP20A1 PLCG1 KDM5B PCDH1 KCTD14 TMEM158 GTF2IRD1 UBL4A ECHS1 IL1RAP UTP6 TMBIM4 SLC47A1 BBLN C12orf43 ZNF311 RPS20 CYP7B1 CCNP GPD2 KHDRBS2
TRAIP ARHGEF25 CACNA1F ADIRF PCDH12 BATF3 KIF1A DYRK3 PTCH2 NOS3 IRX3 ZFHX2 SPDYE17 RTF2 GCFC2 CDC45 PRKDC DUS1L CREB3L1 FAM162A AARS2 ZNF34 ITGA9 PDZK1 ADAMTS6
CACNA1A FRS2 TNRC6C RGS14 MED18 TRIM22 TRAP1 GIP BICDL2 RALGAPA2 SLC23A1 GDPD5 CRYZL1 NPHS1 HNRNPUL2 DLG1 NECAP2

Gene set: STK40
serine/threonine kinase 40.  (NCBI Entrez Gene Database, 83931)
